Organism: Homo sapiens
Source: Harmonizome dataset LINCS L1000 CMAP CRISPR Knockout Consensus Signatures
Set type: gene perturbation
Association: gene-gene associations by differential expression of gene A following perturbation of gene B
Measurement: gene expression by L1000 assay

Increased expression (250):
COG7, TRAPPC3, CD52, HOPX, AQP3, NPIPB3, RNF167, MAFB, DAXX, GUSBP3, ZNF652, DNAJC12, S100A7, EGR2, TRMT2B, GPM6B, MS4A1, CSTA, MAL, RSL1D1, CARHSP1, LINC00623, ATP8B1, ALCAM, CLDN10,
TSPAN31, TUBB2A, CRK, GM2A, CD27, C1orf54, LY86, ZMAT3, XIC, PRKACB, CEACAM5, MT1F, PHLDA1, CNR1, WDR7, MSMO1, PPID, GPM6A, CD86, FXYD3, LY96, TAGLN2, CYTIP, MARCKS, F2R,
LAMP3, GPR137B, FABP7, S100P, ADAT1, KYNU, MAGEA3, H2AC6, CTSS, MPHOSPH8, RNF125, EIF3I, DHTKD1, NEBL, ADO, RGS1, TFF1, BPHL, TXNDC9, REL, KMO, SPARC, RNASE6, PIGP, ZNF267,
SERPINB5, CAMK2N1, LYPD3, HMGCS2, LARS1, CD59, TNNT1, HS2ST1, ACP5, AK4, ATOX1, PEA15, TREM1, FOXO1, LRRC37A3, SLC4A1, TCIM, SPATA2L, LAGE3, UQCRC2, SLC2A10, IMPDH2, EDNRB, H2BC5, CSRP2,
RNF187, PIP5K1A, PAPSS2, CXADR, MAGI2, ZNF264, MSR1, MSMB, NEDD9, DENND4C, THBS1, DSTYK, QRSL1, ARHGEF3, H2AC8, STK10, RAB8B, TMEM45A, FCGR2B, TYRP1, ANOS1, MCL1, GDI2, MRPS16, DDB2,
ZYX, RAD23B, HEY1, HSPA8, TXNL1, SKAP2, MAGT1, TMEM100, ZNF226, FBXO11, AKIRIN1, IER5, BFAR, SLPI, GLIPR1, QKI, CCDC6, CDH2, COTL1, GTF2H3, MEF2C, ERLIN2, KIF3B, RIOK3, TFPI,
PDIA3, NPTX2, C7, ASH2L, TNFAIP3, VNN2, TRIM38, FZD3, LCK, HPGD, RBM34, ZNF160, FAR2, KLF10, ZNF430, DNASE1L3, ZNF721, CD200, JAM2, CXCL13, RAB11FIP1, KLRB1, MAF, RFC2, SP110,
MRPL40, RPS5, EIF5A, CD300A, COCH, ERAP2, CD53, SLC22A4, CREM, KRT13, HSD17B6, FLCN, PRKAG1, S100A14, SLC35A3, MEPCE, PON2, GYPC, SEL1L3, MBOAT7, SLC44A4, NR2F1, LAMTOR2, RRP8, CNIH1,
CTSW, ANKRD13C-DT, CHMP1B, ENTPD1, TMEM158, DYNLL1, EVI2A, PLPBP, PHACTR4, MRPS18B, SH2B2, LITAF, PSAP, ELF1, CYP4B1, ERI2, KARS1, ERGIC3, OGFOD1, CLIC2, SAP18, GABARAPL2, TARP, TMSB15A, PRKD1,
AHSP, PIP5K1B, PPP1R11, DMAC2L, DIRAS3, H2AC25, UBFD1, CLDN8, EIF2S3, EIF4EBP1, DCUN1D1, MT1HL1, DDX11, IRF8, ZKSCAN1, IL15, DCTPP1, XYLT1, HSD17B7, TCF7, SURF1, GLRX5, CRABP1, TRIM14, KLHL27

Decreased expression (248):
TPSAB1, GNA11, PGGHG, VTCN1, CTSZ, COL6A2, AZU1, SYNE3, RPS4Y1, LGR5, SLC38A1, PMP22, AGAP1, ASNS, PLAAT3, ELN, S100A4, ENPP2, G0S2, NFATC3, CNPY3, ELANE, DNMT1, KRT19, FBLN1,
SCGB1D2, PILRB, SKIC2, FASN, COL16A1, AMDHD2, CD320, IPO13, TCERG1, CRISPLD2, MYC, APOD, FNDC3B, ENTREP1, COMP, NXN, FBLN2, STC2, SERPINF1, ZDHHC11, MAP7, ACSL1, PTP4A3, TXLNA, CHAC1,
SPRY2, NINJ2, PAXIP1, MXRA8, COL15A1, AKR1C3, ARID1A, CALR, MFAP4, ALDH2, CHI3L1, PXDN, MBTPS1, RHOBTB3, BEX1, OLFM4, ATP1B1, MFAP2, CILP, MCM2, IGFBP6, DLX5, ANGPTL4, OGT, WWC3,
SMYD3, MBL2, FADS1, STK39, IRS1, BMP2, APOA1, PRTN3, MYOF, P3H2, DOCK9, MYO6, TBC1D16, AKR1C1, LCN2, ENAH, OAT, MTUS1, CBX6, COL9A2, ZSCAN18, SMAD7, AKR1C2, MMP1, NPY,
SCGB2A1, TIMP3, AHCYL1, SLIT2, CAV1, LUC7L3, PLIN1, HDC, CXCL14, CFD, CUEDC1, TNFRSF25, SLC75A1, SUN1, CFB, EIF4G3, MTCL1, STC1, MXRA5, CTSG, BCAT2, CCNL2, DYNC1LI2, MYO10, DDR2,
YBX3, GNG11, EMP1, EPS8L2, PLPP2, LTBP4, MET, LAMP2, IFT57, NEAT1, PAFAH1B1, HPN, PKP4, ADIPOR2, ITGA6, DGKD, STK26, CSGALNACT1, AK1, IPO5, SVIL, CNN3, THBS4, CBX5, MS4A3,
ST18, POSTN, TYMP, AZGP1, ACADVL, RCAN2, RAD21, RPS6KA5, HMGB1, TCTN2, FBXO2, TUT4, TIMM22, SERPING1, APOA4, BUB1B, LRP8, OSR2, RAPSN, NCOA2, EMP3, SCAMP4, CLCN4, RGS5, PLPPR3,
SLC29A1, RPL10, PRKDC, SPINK1, DDX39A, EPHX1, ACTN4, MTA1, MGP, ZZEF1, KAZN, APOA2, LYN, PLAAT4, ASPH, NID2, TULP4, DPT, EML3, GATA2, MAN2C1, HSPB8, GABRE, PIKFYVE, ARMC8,
MAG, CEP55, CRLF1, NPM3, PENK, PRKCZ, CENPT, ACIN1, RAB40B, INSR, PNN, SST, APLP2, KRT7, PNPLA2, KIF5B, ATP6V0E2, AMOTL2, PLA1A, RXRA, NINL, TPPP3, DLG1, PLPP3, ANGPTL2,
EXOC7, EDRF1, AKAP1, MED1, REV3L, DVL1, BAZ2A, LGR4, TECR, LDOC1, ADAMTS1, TRIO, HNRNPA3, SEPTIN2, KCNK3, ALDH1A1, LY6E, FSTL1, TARDBP, CRISP3, NSD2, ZBTB16, ACAD8

Set: ADAM12
ADAM metallopeptidase domain 12. This gene encodes a member of a family of proteins that are structurally related to snake venom disintegrins and have been implicated in a variety of biological processes involving cell-cell and cell-matrix interactions, including fertilization, muscle development, and neurogenesis. Expression of this gene has been used as a maternal serum marker for pre-natal development. Alternative splicing results in multiple transcript variants encoding different isoforms. Shorter isoforms are secreted, while longer isoforms are membrane-bound form. [provided by RefSeq, Jan 2014] (NCBI Entrez Gene Database, 8038)
Link: https://ncbi.nlm.nih.gov/gene/8038
